Organism: Rattus norvegicus
Source: Enrichr library TG GATES 2020
Set type: genes differentially expressed in rat or human cells and tissues after a compound
Resource: https://toxico.nibiohn.go.jp/english/

Genes (146):
Stat3, Bmf, Kank2, Asns, Thbd, BCL2A1A, Rin2, Ecpas, Pdcl3, Tom1l2, Gsta3, Ppp2r5e, Prkab1, Maff, Rtel1, Zbtb38, Cers6, Plin3, Tmem161b, Arhgap24, Mark3, Dact2, Junb, Psat1, Akr7a3,
Pggt1b, Chic1, Strn, Pptc7, Ier3, Il1r1, Mknk2, Rufy3, Dgkd, Urad, Ccdc85c, Utp6, Hmox1, Osbpl11, C5h1orf210, Cyp7a1, Akr1b15, Ccl26, Manea, Hook3, Sds, Uri1, Hhex, Pbx2, Heatr3,
Ap1g1, Siglecf, Gas6, Tat, Tlk1, Mllt3, Limk2, Pdk4, Lpin1, Agl, S1pr1, Acss2, Cgn, Zyg11b, Atosa, Egr1, Acer2, Galnt11, Hes6, H6pd, Dnajb6, Esrrg, Tor3a, Gadd45b, Aplp1,
Lss, Pafah1b1, Tnfrsf21, Afmid, Atf4, Reps2, Me1, Mrpl50, Lurap1l, Upp1, Per2, Tcerg1, Nfil3, Slc16a10, Ak4, Ppfibp2, Osgin1, Nav2, Nek6, Cpne8, Jam2, Fabp7, Topbp1, Mmd2, Cant1,
Veph1, Klf15, Gramd4, Clybl, Ddx17, Mal2, Rgs3, Klhl2, Crem, Cnot6l, Noct, Nectin2, Extl1, Got1, Cd99l2, Prkd3, Gstp1, Nr3c1, Acbd5, Crip2, Akr1d1, Ppp1r10, Lox, Cxcl1, Lrrc8d,
Slc38a3, Cryl1, S100a9, Net1, Tmem86a, Il7, Edem1, Rab40b, Znrf1, Atg10, Usp46, Alcam, Akap8l, Zbtb5, Pmepa1, Dnm1l, Dusp6, Slc7a7, Fgf21, Fga, Gatm

Gene list: 9hr allyl alcohol
